# Signaling Protein Genes Bound By Suz12 PMID16630818

Organism: Homo sapiens
Source: Enrichr library HDSigDB Human 2021
Set type: gene signatures collected for Huntington's disease research
Resource: https://www.hdinhd.org/

Genes (550):
ABAT, ABCC8, ACKR3, ADAM11, ADAM23, ADAMTS5, ADCY1, ADCY4, ADCY8, ADCYAP1, ADGRA2, ADGRB3, ADGRL3, ADM, ADORA1, ADRA1A, ADRA1D, ADRB3, AGAP2, AGRN, AJUBA, ALK, AMN, ANK1, ANXA2R,
APBB1IP, APH1B, APPL2, ARHGAP20, ARHGAP6, ARHGAP9, ARHGEF19, ARHGEF7, ASB2, ASIC2, AVP, AVPR1A, AXIN1, BAIAP2, BAIAP3, BDNF, BMP2, BMP3, BMP4, BMP7, BMP8A, BMP8B, BMPER, BMPR1B, BRINP3,
BTC, BTN1A1, BUB1B-PAK6, CACNA1A, CACNA1E, CALCA, CALCR, CALY, CAMK2B, CAMK2N2, CARD10, CBLN1, CBLN2, CBLN4, CCKBR, CCL18, CCL3, CCL3L1, CCL3L3, CCNE1, CCR10, CD1D, CD300A, CD38, CD44,
CD70, CD8A, CDC42EP1, CEBPA, CELSR1, CGB1, CGB2, CGB3, CGB5, CGB7, CGB8, CHAT, CHN2, CHRD, CHRDL2, CHRM2, CHRM3, CHRNA3, CISH, CMTM8, CNIH3, CNTFR, CNTNAP1, CNTNAP2, CRABP1,
CREG2, CRHBP, CRHR1, CRLF1, CRMP1, CSNK1D, CTNND2, CXCL12, CXCL14, CXCL16, CXCR4, DAB1, DACT1, DACT2, DCC, DCLK1, DCLK2, DGKE, DGKG, DGKI, DHH, DKK1, DKK2, DLK1, DLL1,
DLL3, DLL4, DNER, DNM1, DRD4, DUOXA1, DUSP15, DUSP4, DUSP6, DUSP9, ECE2, EDN3, EFNA1, EFNA3, EFNB1, EGFR, EIF6, EPAS1, EPHA10, EPHA3, EPHA4, EPHA5, EPHB1, EPHB3, ERBB4,
ERG, ESR1, ESRRG, FBLN5, FCRLB, FFAR4, FGF13, FGF14, FGF19, FGF3, FGF5, FGF9, FGFRL1, FLRT2, FLT1, FLT3, FMN2, FSTL4, FZD1, FZD10, FZD2, FZD7, GABBR2, GABRA2, GABRA4,
GABRA5, GAD1, GAD2, GADD45B, GADD45G, GALR1, GALR2, GAS6, GCH1, GDF6, GDF7, GDNF, GHSR, GIPR, GJB2, GNA14, GNAI1, GNAS, GP1BB, GPR101, GPR12, GPR137B, GPR139, GPR150, GPR158,
GPR26, GPR27, GPR37, GPR4, GPR50, GPR6, GPR83, GPR88, GPRC5C, GRB10, GREM1, GRIA2, GRID1, GRIK1, GRIK3, GRIN2A, GRIN2B, GRIN2C, GRIN2D, GRIN3A, GRM1, GRM3, GRM7, GRP, GUCY1A1,
GUCY2D, HAP1, HCK, HCRTR2, HHAT, HHIP, HOMER3, HRH3, HTR1B, HTR2C, ICAM1, ICAM4, IGFBP1, IGFBP3, IGFBP5, IHH, IL10RA, IL12RB2, IL17D, IL17RD, IL1RAPL2, IL7, INHBB, INPPL1, INSRR,
IRS4, ITGA11, ITGA4, ITGA8, ITPKA, ITPKB, ITPR1, JAG1, JAG2, KALRN, KCNA1, KCNC4, KCNH1, KCNH3, KCNH5, KCNK10, KCNK3, KCNMA1, KCNQ3, KCNQ5, KISS1R, KL, LAMA3, LARGE1, LASP1,
LGR5, LHB, LIF, LINC02210-CRHR1, LOX, LRP1B, LRP2, LTBP2, LTK, MAB21L1, MAB21L2, MAP3K4, MAPK12, MAPK4, MAPK8IP2, MAPKAPK3, MATK, MCC, MMD2, MPP2, MTSS1, NAV2, NCAM1, NETO1, NEURL2,
NGF, NGFR, NKD1, NLK, NOS1, NPAS1, NPAS2, NPAS3, NPBWR1, NPPC, NPR1, NPR3, NPTX1, NPTXR, NPY, NPY1R, NR2E1, NR2F1, NR2F2, NR4A3, NRG1, NRG2, NRG3, NRGN, NRP2,
NSG1, NTF3, NTN1, NTN4, NTNG2, NTRK1, NTRK2, NTRK3, NTSR1, NXPH1, NXPH2, NXPH4, OPRD1, OR2I1, OTX2, OXGR1, P2RX2, P2RY2, PAK1, PAK5, PAK6, PCDH8, PCSK1, PCSK1N, PCSK2,
PCSK4, PCSK5, PCSK6, PDE10A, PDE1C, PDE3A, PDE3B, PDE4A, PDE4B, PDE4C, PDE4DIP, PDGFB, PDGFRA, PENK, PGR, PHOX2A, PIK3R5, PIP5K1B, PITPNM2, PKDREJ, PKP1, PLAUR, PLCB1, PLCE1, PLCG2,
PLD1, PMP22, PPARA, PPARG, PPM1E, PPP1R13B, PPP1R14C, PPP1R16B, PPP1R1B, PPP4R1, PREX1, PRIMA1, PRKCA, PRKCB, PRKCH, PRKG1, PRLHR, PROK2, PROM1, PTCH1, PTGDR, PTGER2, PTGER3, PTGER4, PTGFR,
PTH2, PTHLH, PTPN2, PTPN3, PTPRA, PTPRT, PYCARD, QRFPR, RAB31, RAB40A, RAB40AL, RAB40B, RAB9B, RAET1E, RAET1G, RAET1L, RARA, RASA2, RASD1, RASGEF1A, RASGRF1, RASGRP1, RASGRP2, RASL10A, RASL11A,
RASSF1, RASSF5, REEP6, RET, RGL1, RGS10, RGS20, RGS6, RHOB, RIN3, RIPK3, RIPK4, ROBO3, ROR2, RORA, RORB, RPS6KA6, RRAD, RSPO1, RTN1, RTN4RL1, RUNDC3B, RXRG, RYR2, RYR3,
S1PR1, S1PR5, SAMD10, SAMD11, SARM1, SCARF2, SCN4B, SCTR, SECTM1, SEMA4F, SEMA6D, SEPTIN5, SFRP1, SFRP4, SGSM2, SH3GL2, SHD, SHH, SIM1, SIM2, SIRPA, SLC5A7, SLC6A1, SLC6A2, SLC6A4,
SLC6A5, SLIT2, SLITRK1, SLITRK2, SLITRK3, SLITRK5, SOCS3, SORCS2, SPG7, SPHK1, SRD5A2, SSTR1, SSTR2, SSTR4, SSTR5, STK32B, STMN2, SULT1A1, SULT1A2, SULT1A3, SULT1A4, TAC1, TACR1, TACSTD2, TAFA2,
TAFA4, TBXT, TGFA, TGFB2, THBD, TIMP3, TLE3, TLR2, TNFRSF11A, TNFRSF19, TNFRSF8, TNFRSF9, TNFSF9, TNIK, TNK1, TRADD, TRH, TRHDE, TSLP, TSPAN15, TSPOAP1, TYMP, UCN, ULBP1, ULBP2,
ULBP3, UNC119, UNC5C, VASH1, VGF, VIPR2, VSIG2, WNK4, WNT1, WNT10A, WNT10B, WNT11, WNT16, WNT2, WNT2B, WNT3, WNT3A, WNT5A, WNT5B, WNT6, WNT7A, WNT9B, XKR7, YES1, ZIC1

Study: PMID:16630818
